Organism: Homo sapiens
Source: CM4AI KOLF21J CRISPRi Gene Perturbation Atlas, Harmonizome

Up-regulated genes (208):
GMNC, NPIPA9, LIMS3, ASCL2, ADAMTSL2, TAS2R40, BACC1, GASK1B, ASCL1, AP3M1, SORBS2, CLRN2, BRME1, CST1, HNF4A, IL9R, OSGIN1, PP2D1, TAS2R19, C22orf42, CNGB1, RNF25, VEGFD, LRRC26, USP4,
GATD3, CCNY, PLG, NUTM2A, UNC93A, ADGRG1, HBA2, TRPM2, MKI67, SLAMF1, PCDH19, RGSL1, OLIG2, DNAJB13, SMPD3, ASTL, RERGL, ITGBL1, L3MBTL4, MPL, CFAP97D2, SCN10A, ANGPTL6, FGFBP2, RTN4RL1,
ZACN, HAL, LRRC18, CLEC4E, FLG, TRPV5, BDKRB1, ACE2, PLN, POLE, CBY2, SLC52A1, ATP5MGL, TEX12, NUPR1, TMEM276-ZFTRAF1, PGAM4, ADGRE1, ERICH3, SPICE1, SORT1, RTL9, SMIM23, SPDYC, NPIPA8,
GPR26, LONRF3, BANF2, UMOD, SYCP1, OTUD6A, NLRP14, TBX5, TCAIM, CIBAR2, C10orf90, CD248, TM7SF2, NUB1, SIGLEC1, TUBA3D, SLFN11, ANKRD52, DRD5, SPDYE6, TMPRSS6, UBTD2, FABP6, VAV1, AK3,
UTP25, R3HDML, TLX3, ZNF277, EDARADD, ANXA1, RPEL1, FAM209B, DDX42, VXN, ABCC12, NTRK1, SMYD1, CBX8, PRRX1, IL22RA1, GPD1, SLC7A10, SPINK9, OR13A1, DENND5A, ZNF713, MFAP5, TMPRSS11A, ADGRL1,
NGB, TMC2, CTSS, AKR1D1, UCP1, NKX6-3, TNFRSF18, BRD3OS, ANGPTL5, RBSN, SERPINB3, DMTN, CYBB, UBE2K, CYP4B1, SPINK6, RAPSN, FAHD2A, OR13G1, KLHL41, LTA4H, COL19A1, LAIR1, ROBO4, TSEN34,
CCN5, TRIM10, LITAFD, NYX, TOX3, DES, SSRP1, MUCL3, KLC4, DSC1, CTXND1, TDRD1, IRF5, PNLIP, TRIM55, CAPSL, VWA7, FGL1, DNAJC5B, DCAF12L1, CNTF, SHB, GIPC3, ASNSD1, LTB4R2,
C1QL2, TACSTD2, ALOXE3, AK1, MYO5B, NPBWR1, TBC1D3C, ESPNL, RREB1, OCM, BCL3, ENDOU, MUC6, FUT5, GFRA4, DDX43, AGR3, PAGE4, PDXDC1, BTNL8, NAA11, TSSK6, LAMB3, OIP5, FOXP3,
FOXD1, PTCRA, SPDEF, SESN2, KISS1, EFCAB3, CLDN2, RAB29

Silenced gene: PTGES
